K562 CEDIRANIB 10NM 24H
Homo sapiens, Enrichr library Sciplex Drug Perturbation Signatures 2025

Set type: genes differentially expressed after treatment with a drug or compound
Resource: https://jaspar.elixir.no/

Up-regulated or higher (499):
ACLY, ACTN1, ADAMTS3, ADIPOR2, AFDN, AGPAT3, AIG1, AKAP12, AKAP8L, AKAP9, AKIRIN1, AKR1B10, AMFR, ANAPC16, ANK3, ANKRD17, AOPEP, AP2M1, AP3B1, APLP2, ARHGAP15, ARHGAP6, ARIH1, ARLN, ASH1L,
ASXL2, ATAD2, ATF6, ATP11B, ATP2B1, ATP5F1B, ATP5F1C, ATP6V0A2, ATXN2L, AURKAIP1, BABAM2, BAZ1A, BCLAF1, BDP1, BLTP2, BMP2K, BOD1L1, BRCA1, BST2, BUB1, C1QBP, C2CD3, CA12, CALR, CALU,
CANX, CAP1, CAPNS1, CARD11, CATSPER2, CBLL1, CCDC18, CCNB1IP1, CCNY, CCPG1, CD55, CD63, CDC42, CDC42BPA, CDKAL1, CEBPZ, CENPE, CEP152, CFAP97, CFDP1, CHD1, CHD4, CHORDC1, CIZ1, CLNS1A,
CMBL, CMIP, COPB2, COPE, CORO1C, COX6A1, COX8A, COXFA4, CPEB4, CSDE1, CSMD1, CTCFL, CTNNA1, CTSC, CTSD, CWC27, CYRIB, CYTH3, DBF4, DCAKD, DCHS2, DEPDC5, DERL1, DIAPH3, DNAJA1,
DNAJC1, DNAJC5, DNM1L, DSCAM, DYM, DYNC2I1, E2F3, EDARADD, EDF1, EGF, EIF3B, EIF3J, ELF4, ELP4, EMC1, EPB41, EPRS1, ERC2, ERLIN2, ESCO1, ESYT1, EXOC6B, EXT2, EZR, F2RL3,
FAM13A, FAM193B, FANCI, FAR1, FARS2, FAT1, FBXL13, FBXW2, FHIT, FNBP1, FOXJ3, FOXN2, FRRS1, FRYL, FTH1, FTL, FXYD5, FYRD1, GAB2, GALM, GDNF, GGT7, GIGYF2, GIPR, GLB1,
GNB1, GNG5, GOLGB1, GPAT3, GRAMD2B, GRB2, GSE1, GTF2F1, GTF3C4, GYPE, HADHA, HDGF, HELZ, HERC4, HFM1, HIP1, HIVEP1, HLCS, HMGA1, HMGN1, HNRNPL, HSP90AA1, HSP90AB1, HSP90B1, HSPA4L,
HSPA5, IARS1, IARS2, IGF2BP1, IGFBP4, IKZF1, IL6ST, INPP5B, INSIG1, ITGA5, ITGB1, ITIH5, ITPR1, ITSN1, KCNK5, KIAA1958, KIF2A, KLF6, KLHL5, KMT2C, KMT2D, KPNA6, KTN1, LATS1, LBR,
LHFPL2, LIN9, LMAN2, LNX1, LOC112694756, LTAP1, LYL1, LYRM4, MAN1A1, MAN2A1, MAP1B, MAP2K5, MAP3K5, MAP4, MASTL, MBNL1, MCM3AP, MDK, MECP2, MED13L, MED15, MED23, MFGE8, MFSD12, MGAT5,
MINDY2, MINK1, MKLN1, MKNK2, MLEC, MLXIP, MOV10, MROH1, MRPL13, MRPS16, MRRF, MRTFA, MTHFD2L, MTHFR, MUSK, MYADM, MYB, MYO16, MYO9B, MYT1, NAA25, NAP1L4, NCAM2, NCAPD3, NDUFA5,
NEMF, NF1, NFATC3, NFE2L1, NFIA, NKTR, NLK, NLRP1, NR6A1, NSD3, NSDHL, NSUN6, NUDT3, NUMB, NUP153, NUP214, NUP98, OLA1, OS9, OSBPL8, OTUD4, OXCT1, P4HA1, PABPC1, PAPOLA,
PCM1, PCSK6, PDCD11, PDE3B, PDE7A, PDLIM5, PDS5A, PDZD8, PEX6, PFKFB3, PFN1, PHF19, PIGU, PIK3C3, PIK3CA, PIK3CB, PITX1, PKN1, PLEKHA5, PLEKHB2, PNISR, POLK, POTEF, PPIB, PPP1R9B,
PPP2R1B, PPP2R2A, PPP3CC, PPP6R3, PRELID2, PRKAR2B, PRKCB, PRKDC, PRP4K, PRPF4, PRPF40A, PRR14L, PRRC2B, PRRC2C, PRSS2, PTBP3, PTGES3, PTP4A2, QKI, R3HDM1, RAB3GAP1, RABEP2, RABGAP1L, RACK1, RAI14,
RANBP1, RANBP2, RAPGEF1, RB1CC1, RBBP6, RBM15, RBM5, RDX, RESF1, RHAG, RNF24, RNPS1, ROCK1, RPL12, RPL13A, RPL18, RPL18A, RPL19, RPL21, RPL30, RPL32, RPL34, RPL35, RPL37, RPL37A,
RPL4, RPLP0, RPLP1, RPLP2, RPS14, RPS18, RPS2, RPS23, RPS24, RPS25, RPS3, RPS6, RPS8, RPS9, RSRP1, SBNO1, SCAF11, SCAND3, SCD, SCYL2, SDCCAG8, SENP6, SERPINA2, SERPINB9, SERPINE1,
SESN2, SET, SETD1B, SETD5, SFMBT2, SFTPA2, SGMS1, SGPP1, SIMC1, SKIC3, SLC11A2, SLC20A1, SLC23A1, SLC25A1, SLC2A3, SLC33A1, SLC38A1, SLC6A8, SLC7A11, SMC4, SMG7, SMYD3, SNAP29, SNRNP200, SNRPA,
SNRPD2, SNX1, SNX29, SPAG9, SPG7, SPIRE1, SQLE, SQSTM1, SRRM1, SSR2, SSR4, ST6GAL1, ST7L, STARD7, STAT1, STAT3, STAT5A, STAT5B, STIM1, STK38, STT3B, STX16, STXBP5, SUMO2, SURF4,
TAB2, TACC1, TADA3, TEC, TENT2, TFG, TFPI, THADA, TIAM2, TIMM17B, TIMM44, TM9SF2, TM9SF4, TMBIM6, TMEM156, TMEM184C, TMEM41B, TNIK, TNRC6A, TOM1L2, TOMM6, TOP1, TRA2B, TRIM44, TRIP12,
TSPAN5, TTC27, TTC3, TUBA1B, TUFM, TUSC3, TXNDC12, UBE2N, UBE3B, UBE3C, UBE4A, UBR2, UBR4, UBR5, UNC13D, UQCC1, UQCRC1, URM1, USP20, USP8, UTP20, VASP, VEGFA, VEPH1, VIM,
WAPL, WDR36, WDR4, WSB1, XIAP, XKR3, XRN1, YES1, YME1L1, YWHAB, YWHAG, YY1, ZBTB20, ZBTB43, ZC3H12C, ZC3H14, ZC3H7A, ZCCHC17, ZDHHC17, ZDHHC5, ZFYVE16, ZMIZ1, ZNF106, ZZZ3

Down-regulated or lower (499):
AATF, ABCA7, ABCC5, ABL1, ABL2, ACAD10, ACO2, ACSL3, ACTN4, ADAMTS14, ADGRB3, ADSS2, AFF1, AFG2A, AFG3L2, AGAP1, AGO4, AGPAT5, AK1, AKAP11, ALDH1A2, ALDOC, ALG13, AMPD3, ANK1,
ANKIB1, ANKRD11, ANKS6, ANO10, ANP32A, ANP32B, API5, APTX, ARHGAP24, ARID1B, ASPM, ATAD3A, ATF7IP, ATF7IP2, ATIC, ATP6V0E1, ATP6V1E1, ATRX, ATXN2, ATXN7L1, BACH2, BBX, BCAT1, BCL2L1, BCR,
BRAF, BRD7, BTBD1, CACUL1, CALN1, CAPRIN1, CASS4, CASTOR2, CAVIN1, CBR4, CCDC138, CCDC88A, CD2AP, CDC27, CDC42SE2, CDC45, CDK12, CDK13, CDR2, CDYL, CELF1, CENPF, CENPP, CEP85L, CERS6,
CHCHD3, CHD7, CHD8, CHD9, CHEK1, CHST11, CHSY1, CKB, CLASP1, CMPK1, CMSS1, CNKSR3, CNTNAP2, COA1, COG5, COP1, CORO2A, COX5A, CPED1, CREBBP, CSNK1A1, CTBP2, CTDSPL, CUX1, DAND5,
DAPK1, DBF4B, DCP1A, DCTN4, DDX10, DENND1B, DENND4A, DGCR2, DIS3L2, DLGAP3, DNAH8, DNAJC6, DNAJC7, DNM1, DOCK11, DROSHA, DSTYK, ECE1, ECPAS, EIF2S3, EIPR1, ELOVL6, ENOSF1, ENOX2, ENPP3,
ERI1, ESRRB, ETV6, EVL, EXOC4, FAF1, FAM117A, FAM168A, FAM222B, FANCA, FANCC, FANCD2, FBXO17, FBXO42, FCHSD2, FDPS, FGF13, FKBP5, FLT1, FNDC3A, GABRE, GABRG3, GALNT2, GATD1, GDI2,
GDPD1, GFPT1, GLG1, GNA12, GNAQ, GNGT1, GOLGA2, GOLGA4, GPBP1L1, GPC5, GPHN, GSK3B, GSPT1, GTF2IRD1, GTPBP10, GTSE1, GTSF1, H2AC6, H2BC8, HADHB, HBG1, HBZ, HECTD1, HIBADH, HIBCH,
HIPK3, HIRA, HMGCS1, HNRNPA2B1, HS3ST3A1, IGF2BP2, IMMP2L, INO80, IP6K2, ITCH, ITFG1, ITGB3BP, JAK2, JARID2, JMJD1C, KCTD11, KDM3A, KDM4B, KDM5B, KHDC4, KIAA0319L, KIF13A, KIF15, KIF2C, KLHDC10,
KLHL24, KMT2A, KNL1, KNTC1, KRIT1, KRT18, KRT8, KYAT1, LARGE1, LARP1, LARP4, LCOR, LDLR, LPCAT3, LRBA, LRIF1, LRRC61, LSM14A, LUC7L, MACC1, MAML2, MAPK1, MAPK6, MAPKAP1, MARCHF3,
MARK4, MAST2, MBD5, MBNL2, MCEE, MCM4, MCU, MDN1, MED12, MFSD11, MINDY3, MLLT10, MRTFB, MTCL2, MTDH, MTOR, MTREX, MYL4, MYL6, MYO1D, MYO3B, NAV1, NBAS, NCKAP1, NCOA2,
NCOA3, NDC1, NDUFAF6, NDUFS1, NEK7, NFYC, NHP2, NIBAN1, NOL4L, NPM1, NSD2, NSMCE2, NSUN5, NUP107, NUP160, NUP42, NVL, OCIAD1, OGT, OSBPL3, OSBPL6, OSBPL9, P4HB, PACSIN2, PARD3B,
PARVB, PBRM1, PCCB, PCED1B, PCGF6, PCLAF, PDE8A, PDS5B, PDSS2, PDXDC1, PHGDH, PHKB, PHTF1, PHYKPL, PIAS2, PICALM, PIK3C2A, PITPNA, PJA2, PKIB, PLA2G12A, PLCL1, PLEKHM2, PLIN3, PLIN4,
PNPT1, POLE2, POU2F1, PPIL2, PPM1E, PPM1F, PPP1CB, PPP1R12A, PPP1R21, PPP2CB, PPP2R2D, PPP3CA, PPP6R2, PRAME, PRKAR2A, PRKCA, PRKCSH, PROC, PRR16, PSMA1, PSMB1, PSMB2, PSMD1, PSMD5, PSME3IP1,
PSTPIP2, PTER, PTH2R, PTPN2, PTPN4, PTPRA, PUM1, RAB11FIP1, RAB1A, RAD18, RBBP4, RBM33, RBM6, RCOR1, RCOR3, RELN, RERE, REV3L, RFC3, RFWD3, RFX2, RFX3, RHBDD2, RIOK1, RLF,
RNASE3, RNF149, RNF169, RNF216, RNF38, RORA, RPL31, RRP1B, RSRC1, RSU1, RTN4, RUNX1, SAMD4A, SBF2, SCAPER, SCFD1, SCG3, SEC24A, SEC24D, SEL1L3, SEMA4B, SEPTIN9, SERINC5, SERPINB6, SERTAD2,
SH3BP5, SHTN1, SIK3, SINHCAF, SLC1A5, SLC25A13, SLC25A2, SLC2A1, SLC39A6, SLC7A1, SLF2, SMAD6, SMARCA4, SMC1A, SMPD4, SND1, SNX8, SOAT2, SOX6, SP100, SPPL3, SPTA1, SPTLC2, SREBF1, SREBF2,
SRSF4, STIL, STIP1, STRBP, STRN3, STX8, STXBP1, SUPT3H, SUSD6, SYNE2, TAC4, TAF15, TAF3, TAOK1, TAOK3, TAPBP, TASOR2, TAX1BP1, TBC1D22B, TBC1D5, TBCE, TBCK, TBL1X, TCERG1, TCF25,
TCF7L2, TDG, TET3, TFDP1, TFDP2, TFR2, TFRC, THOC2, TIMM23, TMEM116, TMEM165, TMEM209, TNFAIP8, TNPO1, TNRC6B, TPR, TPX2, TRIM24, TRIM33, TRIP4, TRPC4AP, TRPM7, TRPS1, TSLIG1, TTC28,
TTC38, TUBB, TUBB6, TYW1, TYW1B, UBE2K, UBE2V2, UBE4B, UBP1, UBR1, UBR3, UCHL5, UGGT2, UQCRH, USP15, USP37, USP48, USP9X, UTRN, UVRAG, VCL, VPS13A, VPS13D, VWA8, WAC,
WDFY2, WDR70, WNT5B, WRN, WWC2, WWOX, XPO5, XPR1, XRCC2, XXYLT1, ZBTB11, ZC3HC1, ZDHHC14, ZFPM1, ZFPM2, ZFYVE28, ZFYVE9, ZKSCAN1, ZMYND8, ZNF367, ZNF609, ZNF804B, ZRANB2, ZYG11A
